Gene set: ERK5-IN-2_HCT15
Species: Homo sapiens
Database: Harmonizome dataset Tahoe Therapeutics Tahoe 100M Perturbation Atlas
Description: ERK5-IN-2 perturbation in HCT15 cell line (Tahoe Therapeutics)
Set type: drug perturbation
Association: gene-drug perturbation associations by differential expression of gene following drug perturbation
Measurement: gene expression by RNA-seq

Increased expression (100):
- EEF2 (eukaryotic translation elongation factor 2)
- GBE1 (1,4-alpha-glucan branching enzyme 1)
- HSP90B1 (heat shock protein 90 beta family member 1)
- EEF1A1 (eukaryotic translation elongation factor 1 alpha 1)
- HDLBP (high density lipoprotein binding protein)
- P4HB (prolyl 4-hydroxylase subunit beta)
- ERO1A (endoplasmic reticulum oxidoreductase 1 alpha)
- HELZ (helicase with zinc finger)
- LDHA (lactate dehydrogenase A)
- P4HA1 (prolyl 4-hydroxylase subunit alpha 1)
- CANX (calnexin)
- GOLGA4 (golgin A4)
- MYH9 (myosin heavy chain 9)
- HSPA5 (heat shock protein family A (Hsp70) member 5)
- PCBP2 (poly(rC) binding protein 2)
- PRELID2 (PRELI domain containing 2)
- FAT1 (FAT atypical cadherin 1)
- EIF4G2 (eukaryotic translation initiation factor 4 gamma 2)
- HIVEP2 (HIVEP zinc finger 2)
- HSP90AB1 (heat shock protein 90 alpha family class B member 1)
- ZNF292 (zinc finger protein 292)
- PDIA4 (protein disulfide isomerase family A member 4)
- GOLGB1 (golgin B1)
- YEATS2 (YEATS domain containing 2)
- PPP1R15A (protein phosphatase 1 regulatory subunit 15A)
- IMMP2L (inner mitochondrial membrane peptidase subunit 2)
- SPTAN1 (spectrin alpha, non-erythrocytic 1)
- ERRFI1 (ERBB receptor feedback inhibitor 1)
- RPL3 (ribosomal protein L3)
- PLOD2 (procollagen-lysine,2-oxoglutarate 5-dioxygenase 2)
- VEGFA (vascular endothelial growth factor A)
- DYNC1H1 (dynein cytoplasmic 1 heavy chain 1)
- FNIP1 (folliculin interacting protein 1)
- NUP58 (nucleoporin 58)
- HSPA8 (heat shock protein family A (Hsp70) member 8)
- EZR (ezrin)
- LOC112694756 (uncharaterized LOC112694756)
- EIF4H (eukaryotic translation initiation factor 4H)
- ANXA2 (annexin A2)
- FTH1 (ferritin heavy chain 1)
- CNOT1 (CCR4-NOT transcription complex subunit 1)
- TMF1 (TATA element modulatory factor 1)
- FHIP1A (FHF complex subunit HOOK interacting protein 1A)
- DSPP (dentin sialophosphoprotein)
- PLEC (plectin)
- AFF4 (ALF transcription elongation factor 4)
- AGAP1 (ArfGAP with GTPase domain, ankyrin repeat and PH domain 1)
- MACF1 (microtubule actin crosslinking factor 1)
- PICALM (phosphatidylinositol binding clathrin assembly protein)
- TXNRD1 (thioredoxin reductase 1)
- IARS1 (isoleucyl-tRNA synthetase 1)
- TPM3 (tropomyosin 3)
- SEC24A (SEC24 homolog A, COPII component)
- SLC7A11 (solute carrier family 7 member 11)
- RPS18 (ribosomal protein S18)
- FLNA (filamin A)
- ZC3H11A (zinc finger CCCH-type containing 11A)
- SEC24D (SEC24 homolog D, COPII component)
- KMT2C (lysine methyltransferase 2C)
- RUNX1 (RUNX family transcription factor 1)
- EIF3A (eukaryotic translation initiation factor 3 subunit A)
- RAB7A (RAB7A, member RAS oncogene family)
- TAC4 (tachykinin precursor 4)
- CSDE1 (cold shock domain containing E1)
- APLP2 (amyloid beta precursor like protein 2)
- IQGAP1 (IQ motif containing GTPase activating protein 1)
- ARL5B (ARF like GTPase 5B)
- ARCN1 (archain 1 coat protein complex I subunit delta)
- BNIP3L (BCL2 interacting protein 3 like)
- SUCO (SUN domain containing ossification factor)
- TENM3 (teneurin transmembrane protein 3)
- KDM4C (lysine demethylase 4C)
- WDR26 (WD repeat domain 26)
- EIF4B (eukaryotic translation initiation factor 4B)
- RLF (RLF zinc finger)
- WWC2 (WW and C2 domain containing 2)
- KRT8 (keratin 8)
- ITGB1 (integrin subunit beta 1)
- ZNF638 (zinc finger protein 638)
- KIF5B (kinesin family member 5B)
- GFPT1 (glutamine--fructose-6-phosphate transaminase 1)
- RNF24 (ring finger protein 24)
- SEPTIN2 (septin 2)
- CLTC (clathrin heavy chain)
- DDIT4 (DNA damage inducible transcript 4)
- HUWE1 (HECT, UBA and WWE domain containing E3 ubiquitin protein ligase 1)
- CTBP2 (C-terminal binding protein 2)
- HERC3 (HECT and RLD domain containing E3 ubiquitin protein ligase 3)
- SPAG9 (sperm associated antigen 9)
- SUPT6H (SPT6 homolog, histone chaperone and transcription elongation factor)
- EGFR (epidermal growth factor receptor)
- ARRDC3 (arrestin domain containing 3)
- MATR3 (matrin 3)
- PPP1CB (protein phosphatase 1 catalytic subunit beta)
- PHF3 (PHD finger protein 3)
- NBAS (NBAS subunit of NRZ tethering complex)
- ATXN1 (ataxin 1)
- GNAI3 (G protein subunit alpha i3)
- SON (SON DNA and RNA binding protein)
- SLC2A1 (solute carrier family 2 member 1)

Decreased expression (100):
- PTMA (prothymosin alpha)
- GAPDH (glyceraldehyde-3-phosphate dehydrogenase)
- TMSB10 (thymosin beta 10)
- TPT1 (tumor protein, translationally-controlled 1)
- RPL35A (ribosomal protein L35a)
- RPS6 (ribosomal protein S6)
- RPS8 (ribosomal protein S8)
- RPLP1 (ribosomal protein lateral stalk subunit P1)
- HSP90AA1 (heat shock protein 90 alpha family class A member 1)
- RPLP2 (ribosomal protein lateral stalk subunit P2)
- RPL34 (ribosomal protein L34)
- RPS24 (ribosomal protein S24)
- RPS13 (ribosomal protein S13)
- RPL37A (ribosomal protein L37a)
- RPS19 (ribosomal protein S19)
- RPS29 (ribosomal protein S29)
- RPS3 (ribosomal protein S3)
- RPL11 (ribosomal protein L11)
- MT2A (metallothionein 2A)
- RPL31 (ribosomal protein L31)
- RPS27A (ribosomal protein S27a)
- PKM (pyruvate kinase M1/2)
- RPS12 (ribosomal protein S12)
- RPS25 (ribosomal protein S25)
- RPL26 (ribosomal protein L26)
- S100A9 (S100 calcium binding protein A9)
- RPL23 (ribosomal protein L23)
- RPLP0 (ribosomal protein lateral stalk subunit P0)
- ACTG1 (actin gamma 1)
- RPL38 (ribosomal protein L38)
- S100A10 (S100 calcium binding protein A10)
- EGR1 (early growth response 1)
- RPS15 (ribosomal protein S15)
- RPL19 (ribosomal protein L19)
- RPS21 (ribosomal protein S21)
- RPS14 (ribosomal protein S14)
- HLA-A (major histocompatibility complex, class I, A)
- LDHB (lactate dehydrogenase B)
- RPS10 (ribosomal protein S10)
- RPS16 (ribosomal protein S16)
- RPS23 (ribosomal protein S23)
- RPL36 (ribosomal protein L36)
- RPL7A (ribosomal protein L7a)
- RPL12 (ribosomal protein L12)
- RPL37 (ribosomal protein L37)
- RPS17 (ribosomal protein S17)
- CCND1 (cyclin D1)
- RPL28 (ribosomal protein L28)
- HLA-B (major histocompatibility complex, class I, B)
- RPL9 (ribosomal protein L9)
- RPL35 (ribosomal protein L35)
- RPL36A (ribosomal protein L36a)
- RPL15 (ribosomal protein L15)
- GNAS (GNAS complex locus)
- HNRNPH1 (heterogeneous nuclear ribonucleoprotein H1)
- TPI1 (triosephosphate isomerase 1)
- RPL5 (ribosomal protein L5)
- S100A6 (S100 calcium binding protein A6)
- RPS11 (ribosomal protein S11)
- RPL27 (ribosomal protein L27)
- KPNB1 (karyopherin subunit beta 1)
- RBM25 (RNA binding motif protein 25)
- RACK1 (receptor for activated C kinase 1)
- PNISR (PNN interacting serine and arginine rich protein)
- TPM4 (tropomyosin 4)
- HSPD1 (heat shock protein family D (Hsp60) member 1)
- TAX1BP1 (Tax1 binding protein 1)
- TUBB4B (tubulin beta 4B class IVb)
- RPL8 (ribosomal protein L8)
- RPS20 (ribosomal protein S20)
- HMGB1 (high mobility group box 1)
- RPL32 (ribosomal protein L32)
- RPS5 (ribosomal protein S5)
- FTL (ferritin light chain)
- PRDX2 (peroxiredoxin 2)
- WSB1 (WD repeat and SOCS box containing 1)
- RPL27A (ribosomal protein L27a)
- KRT19 (keratin 19)
- RPL17-C18orf32 (RPL17-C18orf32 readthrough)
- IFITM3 (interferon induced transmembrane protein 3)
- CELF1 (CUGBP Elav-like family member 1)
- RPL30 (ribosomal protein L30)
- EIF5B (eukaryotic translation initiation factor 5B)
- SLC25A37 (solute carrier family 25 member 37)
- RPL10A (ribosomal protein L10a)
- SLC25A5 (solute carrier family 25 member 5)
- RPL18 (ribosomal protein L18)
- RPS27 (ribosomal protein S27)
- HNRNPA2B1 (heterogeneous nuclear ribonucleoprotein A2/B1)
- SLC38A2 (solute carrier family 38 member 2)
- TBCA (tubulin folding cofactor A)
- PERP (p53 apoptosis effector related to PMP22)
- CD63 (CD63 molecule)
- NOP56 (NOP56 ribonucleoprotein)
- PABPN1 (poly(A) binding protein nuclear 1)
- CHCHD2 (coiled-coil-helix-coiled-coil-helix domain containing 2)
- CCAR1 (cell division cycle and apoptosis regulator 1)
- YWHAB (tyrosine 3-monooxygenase/tryptophan 5-monooxygenase activation protein beta)
- HMGA2 (high mobility group AT-hook 2)
- UQCRH (ubiquinol-cytochrome c reductase hinge protein)
